# AC-18-DC84_1uM

Organism: Homo sapiens
Source: Harmonizome dataset NIBR DRUG-seq U2OS MoA Box Gene Expression Profiles
Set type: drug perturbation
Association: gene-drug perturbation associations by differential expression of gene following drug perturbation
Measurement: gene expression by RNA-seq

Dose=1uM, 7-Nitroindazole (Novartis, 1893)

Increased expression (6):
- RUVBL2 (RuvB like AAA ATPase 2)
- FBL (fibrillarin rRNA 2'-O-methyltransferase)
- CDKN3 (cyclin dependent kinase inhibitor 3)
- APRT (adenine phosphoribosyltransferase)
- LDHB (lactate dehydrogenase B)
- NONO (non-POU domain containing octamer binding)

Decreased expression (5):
TAOK2, DMAC2, RFX5, ARHGEF7, ARF1

Link: https://pubchem.ncbi.nlm.nih.gov/compound/1893
